CPC011 VCAP 24H-maprotiline hydrochloride-10.0
Homo sapiens, Enrichr library LINCS L1000 Chem Pert

Set type: genes differentially expressed after treatment with a drug or compound
Resource: https://clue.io/

Up-regulated or higher (32):
BATF, DLGAP1, OTOF, BBIP1, ATP6V1E1, GHR, DUSP6, CLTA, DSG2, MSH6, SPP1, ZNF91, CAPN9, CIZ1, DTNB, NAXD, ARHGAP28, ADH5, CR2, CTBP2, CLPX, CFAP45, VAV3, CA12, GMNN,
CLCNKB, ADAMTS8, PROS1, CRISP1, CHRDL1, ABL1, CDK10

Down-regulated or lower (20):
- TMCO1 (transmembrane and coiled-coil domains 1)
- TMEM267 (transmembrane protein 267)
- CNOT8 (CCR4-NOT transcription complex subunit 8)
- TRIB3 (tribbles pseudokinase 3)
- LAGE3 (L antigen family member 3)
- CNPPD1 (cyclin Pas1/PHO80 domain containing 1)
- ERG (ETS transcription factor ERG)
- ATP6V0A1 (ATPase H+ transporting V0 subunit a1)
- DLGAP2 (DLG associated protein 2)
- LSR (lipolysis stimulated lipoprotein receptor)
- ESR1 (estrogen receptor 1)
- HMBS (hydroxymethylbilane synthase)
- RECK (reversion inducing cysteine rich protein with kazal motifs)
- CDK1 (cyclin dependent kinase 1)
- DUSP3 (dual specificity phosphatase 3)
- PGRMC1 (progesterone receptor membrane component 1)
- PAPPA2 (pappalysin 2)
- LAMC3 (laminin subunit gamma 3)
- IFI44L (interferon induced protein 44 like)
- NTRK2 (neurotrophic receptor tyrosine kinase 2)
